# Acarbose-2000 mg/kg in Water-Rat-Kidney-5d

Organism: Rattus norvegicus
Source: Enrichr library DrugMatrix
Set type: genes differentially expressed in rat or human cells and tissues after a compound
Resource: https://ntp.niehs.nih.gov/drugmatrix/

Up-regulated or higher (284):
Acaa2, Acadl, Acads, Acp5, Actl6a, Adtrp, Agpat1, Akr7a3, Alad, Alas2, Amacr, Amfr, Anp32e, Anxa1, Anxa5, Ap2m1, Apoe, Arid2, Arl6ip5, Atf6b, Atp1b1, Atp5mc2, Atp6ap2, Bag3, Banf1,
Bex3, C1qbp, C5h1orf210, Calm2, Camta2, Capg, Ccn2, Ccng1, Cdc50a, Cdhr5, Cdk1, Cdk11bl1, Cdk19, Cdkn1a, Cdkn1c, Cdkn2c, Cebpd, Ces1c, Chd1l, Chd7, Chdh, Chst10, Cipc, Cks2, Cldn3,
Clk4, Cltrn, Clu, Cnn3, Cope, Cops4, Cox5a, Cox7b, Cpeb4, Cryab, Crym, Cxcl10, Cxcl11, Cyp2e1, Daam1, Dao, Dapk1, Ddc, Defb1, Depp1, Dgat2, Dhrs11, Dusp11, Echdc2, Eef2,
Eif4a1, Emc10, Emc3, Enpep, Ephx1, Ephx2, Eps8, Erlin1, Espn, Etfb, Etnk1, Exosc4, Fabp2, Fahd2a, Fam98c, Fbxw5, Fcgrt, Fgf9, Fh, Fkbp5, Ftcd, Fth1, G3bp2, Gda, Gdf15,
Ggh, Ghdc, Gldc, Glrx3, Glyr1, Gnmt, Gpx2, Gpx3, Gss, Gsta2, Gstm1, Gstt3, H1f0, Hadhb, Haus4, Haus7, Havcr1, Hdac6, Herpud1, Higd1b, Hmga2, Hmgn1, Hnrnpa1, Hpcal1, Hpn,
Hsd17b10, Hspa4, Hypk, Ibsp, Inhbe, Itm2c, Itprid2, Kdelr1, Kdelr2, Kiaa1191, Klc4, Klf9, Lage3, Lamtor2, Lcn2, Ldha, Lrp2, Ltap1, Lypla1, Mapt, Mdh2, Me1, Mgp, Mgst1, Mif,
Mrpl28, Mrpl43, Mtarc2, Ndufb10, Ndufs2, Ndufv2, Necap1, Nedd8, Nfib, Nherf1, Nit2, Notch2, Nsmce2, Nudc, Odc1, Pabir1, Pah, Palm2akap2, Papss1, Pck1, Pcmtd1, Pdia3, Per1, Pex11a, Pgam1,
Pnpla2, Pnpt1, Popdc2, Ppcs, Ppfia4, Ppp1r14a, Prap1, Prelid1, Prkag1, Prodh2, Prph, Psmb7, Psmc2, Psme1, Psme4, Ptcd3, Rab11a, Rab17, Rack1, Rapgef5, Rb1, Rbis, Rbm8a, Rdh10, Rdh5,
Rela, Ren, Resf1, Retsat, RGD1564906, RGD1565157, Rhoc, Rin2, Rmdn3, Rpl12, Rpl23, Rpl29, Rpl32, Rpl39, Rpl6, Rps10, Rps17, Rpsa, RT1-DMb, Rufy1, Sephs2, Slc12a2, Slc22a1, Slc22a12, Slc22a18,
Slc25a3, Slc25a33, Slc34a2, Slc35e3, Slc6a18, Slc7a12, Slc7a7, Smad5, Smagp, Snn, Snx14, Snx3, Snx5, Sorbs1, Spp1, Spsb1, Sptbn1, Srrm2, Stard10, Stat3, Stmn1, Sult1c2a, Swi5, Tarbp2, Tbc1d10a,
Thnsl2, Timcc, Timm10, Tmed7, Tmem134, Tmem150a, Tmem223, Tmem252, Tnc, Tnfrsf12a, Tnfrsf9, Tob2, Tprg1l, Tpt1, Trak1, Trpc4ap, Tsc22d3, Tsku, Tst, Tuba1b, Txnip, Uba2, Ube2b, Upb1, Urod,
Use1, Usp2, Vim, Vmp1, Vps25, Wbp1l, Wsb2, Ybx1, Zwint

Down-regulated or lower (316):
C18h18orf32, RGD1561181, Uqcrc2, Ubl3, Kgd4, Pxmp2, Cops9, Xylb, P4hb, Pan3, Krt7, Kmt5a, Phpt1, Gc, Sft2d2, Nrep, Prdx2, LOC690109, Bach1, Pacc1, Mtmr6, Pnrc1, Selenop, Lsm14a, Tff3,
Pts, Adamts1, Mrpl16, Osgin1, Sec31a, Sert1, Txn1, Scp2, Ankrd13c, Tmlhe, Bkgd, Nat8f3, Trir, Cxxc5, Kank1, Agrn, Cxcl12, Gdi2, LOC302085, Cox14, Canx, Cd74, Fxyd2, Hspa8, Cox19,
Washc3, Tspan12, Id2, Ivd, Arpc1a, Ssr2, Dpp4, Arf4, Rdh16, Btf3, Kctd6, Adi1, Col4a5, Rab5if, Immt, Mrfap1, Pgk1, Csde1, Npc2, Pttg1ip, Haao, Degs1, Jun, Hspe1, Atad1,
Folr1, Sparc, Ndufa5, Nfe2l2, Bag6, Zfp36l1, Psph, Gal, Calml4, Glod5, Cycs, Pecr, Spp2, Spcs3, Pgcka1, Dio1, Hbs1l, Grhpr, Esd, Mrpl15, Rps19, Atrnl1, Ctsl, Sdhd, Tbca,
Atp5mc1, Slc22a2, Trappc1, Coa4, Acsm2, Glb1, Cpq, Sostdc1, Nnt, Akr1a1, Abhd14b, Psmd2, Calb1, Cstb, Ppfibp1, Vegfa, Ptpn11, Rnasek, Rnf5, Btbd1, Glyatl2, Bzw1, Pcbp1, Gatm, Cnot10,
Cul3, Ip6k1, Atp6v1a, Sypl1, Inmt, Igfbp3, Hpgd, Skic8, Acsl3, Gfm1, Glul, Taldo1, Agxt2, Pccb, Fn3k, RT1-Da, Epcam, LOC103690178, Cyp4a8, Slc25a10, Ndufb5, Ciao2a, Mrps25, Mrpl30, Acta2,
Tardbp, Rps11, Gars1, Vdac2, Coprs, Atp5mc3, Tns1, Fbxw11, Atp5f1a, Emc2, Hadh, Ccni, Slc27a2, Cndp1, Ttc1, Rps20, Wls, Arl8b, Cela1, Ugdh, Chordc1, Acss2, Ezr, Tpcn1, Son,
Commd8, Ndrg1, Prkra, Fads1, Apcs, Rraga, Slc4a4, Ncbp1, Lactb2, Plac8, Slc37a4, Psma1, Tsen34, Coa5, Cdc42, Ndufb11, Timm8a1, Tceal8, Chmp5, Acly, Scoc, Gnb1, Slc38a2, Slc40a1, Gspt1,
Pole4, Ywhah, Pnrc2, Lrpap1, Atp5po, Dpp7, Slc6a8, Prss8, Hsbp1, Fem1b, Vdac3, Prdx1, Slc3a1, Col4a1, Plbd2, Snw1, Bri3, Ppp2cb, Myh9, Cops6, Ccl2, Btg2, Comt, Alcam, Rere,
Mrps35, Ndufa10l1, Nudt4, Pcca, Hprt1, Lamp1, Adss2, G0s2, Tceal9, Fos, Ctsh, Plpp3, Atp5f1d, Cisd1, Tsc22d1, Fbp1, Gclm, Nedd4, Micos10, Acy1, Farsb, Kcna2, Serf2, Marcks, Nptxr,
Msrb1, Mrps33, Mcee, Hspa5, Prps1, Rpl10, Psat1, Abhd17c, Ntmt1, Mtmr2, Cnot8, Ccl6, Uqcrh, Plekhb2, Pitpnb, C13h1orf115, Manf, Lamp2, Pgrmc1, Bud31, Idh3g, Tubb4b, Id3, Maf1, Dync1li2,
Dusp7, Clp1, Mtch2, Iah1, Eif3g, Cd63, Mpc1, Vps29, Tmem126a, Slco1a1, Nr2f2, Eif4g2, Gsta3, Igfbp5, Ethe1, Cryz, Mrps16, Nit1, Crtap, Laptm4b, Atp5pb, Adora3, Mtx2, Fbln5, Dram2,
Pdzk1ip1, Gstp1, Hao2, Aldh6a1, Rhot1, Stard7, Dcxr, Snx2, Ccdc47, Marchf6, Atp5f1c, Rps6, Mrpl41, C13h1orf116, Tacr1, Trappc13
